Set: valinomycin-5911
Species: Homo sapiens
Database: Harmonizome dataset CMAP Signatures of Differentially Expressed Genes for Small Molecules
Set type: small molecule perturbation
Association: gene-small molecule associations by differential expression of gene following small molecule perturbation
Measurement: gene expression by microarray

Increased expression (99):
ACSM3, AMIGO2, ARC, AREG, ARHGEF2, ASNS, ATF3, ATF4, BBC3, BMP2, BTG2, C1orf116, CALD1, CARS1, CBS, CCDC106, CDC5L, CDKN1A, CEBPB, CHAC1, CRYBG2, CTH, CTSZ, CXCL2, CYP1B1,
DCTN1, DDIT3, DDIT4, DLX2, EFNA3, ERN2, ETS1, FGF2, FOXO4, FYN, GGA1, HSF2BP, ID4, IGHG1, IL11, IL33R, IL36RN, INHBA, INHBE, JUNB, KDM7A, KLF4, KLHL24, KRT16, KRT34,
LARP6, MICAL2, MICOS10P1, MLLT10, MOCS3, NIBAN1, NNMT, NUPR1, OGFR, PADI2, PCK2, PDE4D, PHGDH, PI4KB, PIM1, PLCH1, PMAIP1, PPP1R15A, PSAT1, PSPH, PTGS2, PTX3, RAB2A, RNF126P1, RUFY3,
S100P, SAYSD1, SEMA5A, SGK2, SH2D3A, SLC1A4, SLC1A5, SLC3A2, SLC7A11, SMURF1, SPSB3, STC2, THBD, TJP3, TNFRSF8, TNFSF15, TRAIP, TRIB3, WARS1, XIAP, ZBTB7A, ZNF268, ZNF391, ZNF506

Decreased expression (98):
- MANEA (mannosidase endo-alpha)
- BTN3A2 (butyrophilin subfamily 3 member A2)
- FLJ11710
- PLAAT4 (phospholipase A and acyltransferase 4)
- GNB1L (G protein subunit beta 1 like)
- DIO3 (iodothyronine deiodinase 3)
- FAM120C (family with sequence similarity 120 member C)
- KLHL36 (kelch like family member 36)
- ACTG2 (actin gamma 2, smooth muscle)
- FBXL7 (F-box and leucine rich repeat protein 7)
- CHRNA6 (cholinergic receptor nicotinic alpha 6 subunit)
- SOX9 (SRY-box transcription factor 9)
- WNT10B (Wnt family member 10B)
- EPHB3 (EPH receptor B3)
- PDZK1 (PDZ domain containing 1)
- LIPG (lipase G, endothelial type)
- ADRB2 (adrenoceptor beta 2)
- EN2 (engrailed homeobox 2)
- BCL9 (BCL9 transcription coactivator)
- ODF2 (outer dense fiber of sperm tails 2)
- PALMD (palmdelphin)
- CEL (carboxyl ester lipase)
- DGCR11 (DiGeorge syndrome critical region gene 11)
- TRAPPC14 (trafficking protein particle complex subunit 14)
- TRPV1 (transient receptor potential cation channel subfamily V member 1)
- CPOX (coproporphyrinogen oxidase)
- TENT5C (terminal nucleotidyltransferase 5C)
- PLK2 (polo like kinase 2)
- TNFSF9 (TNF superfamily member 9)
- GBP2 (guanylate binding protein 2)
- CBX8 (chromobox 8)
- MXRA8 (matrix remodeling associated 8)
- TEDC2 (tubulin epsilon and delta complex 2)
- GK2 (glycerol kinase 2)
- OGDHL (oxoglutarate dehydrogenase L)
- CHRNA10 (cholinergic receptor nicotinic alpha 10 subunit)
- ADAM15 (ADAM metallopeptidase domain 15)
- TMEM212 (transmembrane protein 212)
- COBL (cordon-bleu WH2 repeat protein)
- H4C5 (H4 clustered histone 5)
- HSPA2 (heat shock protein family A (Hsp70) member 2)
- SLC7A9 (solute carrier family 7 member 9)
- MTCL1 (microtubule crosslinking factor 1)
- TMEM74B (transmembrane protein 74B)
- WDR25 (WD repeat domain 25)
- DIXDC1 (DIX domain containing 1)
- LYPD3 (LY6/PLAUR domain containing 3)
- MRPL44 (mitochondrial ribosomal protein L44)
- CA9 (carbonic anhydrase 9)
- RAB3A (RAB3A, member RAS oncogene family)
- ORC1 (origin recognition complex subunit 1)
- CPNE7 (copine 7)
- MN1 (MN1 proto-oncogene, transcriptional regulator)
- EXO5 (exonuclease 5)
- GJC1 (gap junction protein gamma 1)
- TRAF2 (TNF receptor associated factor 2)
- POLR1G (RNA polymerase I subunit G)
- FBXW4P1 (F-box and WD repeat domain containing 4 pseudogene 1)
- NDRG4 (NDRG family member 4)
- KRT4 (keratin 4)
- DNAH17 (dynein axonemal heavy chain 17)
- SHROOM2 (shroom family member 2)
- NDP (norrin cystine knot growth factor NDP)
- OSBP2 (oxysterol binding protein 2)
- NCALD (neurocalcin delta)
- MAMLD1 (mastermind like domain containing 1)
- THEM6 (thioesterase superfamily member 6)
- ASAP1-IT1 (ASAP1 intronic transcript 1)
- MS4A6A (membrane spanning 4-domains A6A)
- UAP1L1 (UDP-N-acetylglucosamine pyrophosphorylase 1 like 1)
- ACBD4 (acyl-CoA binding domain containing 4)
- VNN2 (vanin 2)
- HSPA1L (heat shock protein family A (Hsp70) member 1 like)
- HOXA6 (homeobox A6)
- CWF19L1 (CWF19 like cell cycle control factor 1)
- BCCIP (BRCA2 and CDKN1A interacting protein)
- ASPHD1 (aspartate beta-hydroxylase domain containing 1)
- RANBP6 (RAN binding protein 6)
- CDT1 (chromatin licensing and DNA replication factor 1)
- SH3TC2 (SH3 domain and tetratricopeptide repeats 2)
- CD83 (CD83 molecule)
- NAP1L2 (nucleosome assembly protein 1 like 2)
- IL17RB (interleukin 17 receptor B)
- CORO1A (coronin 1A)
- SLC68A1 (solute carrier family 68 member 1)
- PDE6B (phosphodiesterase 6B)
- SPRY1 (sprouty RTK signaling antagonist 1)
- CCNE2 (cyclin E2)
- BTBD18 (BTB domain containing 18)
- NOL12 (nucleolar protein 12)
- HOOK1 (hook microtubule tethering protein 1)
- DGCR5 (DiGeorge syndrome critical region gene 5)
- C1S (complement C1s)
- FGL1 (fibrinogen like 1)
- NACC2 (NACC family member 2)
- RPA4 (replication protein A4)
- NRTN (neurturin)
- EHF (ETS homologous factor)
